Organism: Homo sapiens
Source: CM4AI KOLF21J CRISPRi Gene Perturbation Atlas, Harmonizome

Up-regulated genes (227):
ACAD8, ACBD3, ACTL8, ACTR3C, AGL, AKR1B15, ALOXE3, ALPG, AOC1, APOBEC3H, APOL5, AQP1, ARHGAP25, ARID3C, ARMH2, ARRDC2, ART4, ASPA, ATP4B, ATP6V0D2, ATPSCKMT, B4GALNT2, BTNL3, C17orf113, C19orf67,
C2CD4A, C8orf48, CA10, CALB1, CALHM1, CALML6, CAPZB, CASQ2, CBY2, CCDC28A, CCNA1, CCR8, CD177, CD79A, CDKN2A, CELA2B, CFAP47, CFAP61, CFAP74, CFB, CHADL, CHPF, CHRM1, CIMIP2A, CIROZ,
CLEC4D, CLEC4G, CLIP1, CNR2, CPA2, CROCC2, CSTA, CT55, CTSF, CTSS, CYP2C19, DAND5, DDRGK1, DNAH8, DNASE2B, DSG1, EFNA2, ENTPD8, ERVV-2, ESPNL, FAM153A, FBXO47, FCMR, FNDC8, FOXR1,
FXYD1, GALNTL5, GAS7, GBA3, GDPD3, GJA10, GJA4, GMCL1, GOLGA6D, GOLT1A, GPR35, GPSM1, GSC2, GSTT4, HBG2, HCST, HEATR9, HIPK3, HLA-DQA1, HLA-G, HPGDS, HSD17B13, HTRA4, IFI35, IFT57,
IGFL3, IL12RB1, INKA2, ISLR, ISLR2, ITPKA, JPH1, JSRP1, KCNA5, KCNC4, KCNJ6, KLF2, KLHL10, KLK11, KNG1, LBP, LITAFD, LOC114841035, LOC122455340, LOX, LRCOL1, LRRC38, LRRC46, LRRC56, LRRD1,
LRRK2, MC1R, MCCD1, MEI1, MEIOSIN, MILR1, MMEL1, MRLN, MRPL39, MS4A7, MST1, MSX2, MXRA8, NANOGNB, NAPB, NAT16, NDRG1, NIPAL4, NLRP14, NNT, NR1I3, NR4A3, NXF2B, NXPH4, OLFML2A,
OOSP1, OR13G1, OR1L8, OR2D3, OR52E5, ORM2, OTOP2, P2RX2, PABPC1L2B, PDZRN4, PLET1, PLK5, PNLIPRP1, PPEF2, PPP1R3G, PRB1, PROZ, PRRT1B, PRRT4, PTGFR, PTPN22, PVALEF, RAB17, RAB35, RAB36,
RAP1A, RGS4, RLN1, RNASE9, RRBP1, RSAD2, RXFP1, SEC14L3, SLC12A3, SLC22A1, SLC25A52, SLC28A3, SLC2A2, SLC31A2, SLC37A2, SLC5A1, SLC6A1, SPACA3, SPAM1, SPATA31F3, SPI1, SPMIP4, SRSF8, SVOP, TAF9B,
TBC1D28, TBX21, TEX29, TFF2, TGFBR3, TGIF2, THOC5, TIGD3, TIMM8A, TMEM139, TMEM164, TMEM229A, TMEM38B, TMPRSS11A, TNS4, TRIM36, TRPM5, TTC29, TTLL10, TUBA4A, UBQLNL, WDR27, ZAR1, ZC3H11C, ZNF395,
ZNF705D, ZNF814

Silenced gene: NUDT1
